# Lanatoside-C

Organism: Homo sapiens
Source: Enrichr library LINCS L1000 Chem Pert Consensus Sigs
Set type: genes differentially expressed after treatment with a drug or compound
Resource: https://maayanlab.cloud/sigcom-lincs/#/Download

Up-regulated or higher (243):
HLA-DQA1, SIDT1, SLC7A11, ATP6V0C, TNC, OLFM4, PDPN, PTX3, RAPGEF2, PTBP2, BAG2, RBP1, BEX1, NUP58, GSTM3, ABHD5, GRB2, MBP, LIPG, TATDN2, REG3A, LGALS1, SAMSN1, PLAGL1, LGR5,
PIM1, CAP2, THY1, EREG, NUP85, HNRNPH1, CCR2, APOC1, SCRN1, TSC22D2, ADGRA3, ENY2, NFKBIA, SELENOF, IL1B, TNFRSF12A, DUSP1, ARL6IP5, SLC39A8, S100A8, THBS1, KYNU, COX6C, PTPRD, ITGAV,
RYBP, NME4, CDK5R1, IL6ST, MPC2, FST, COL5A1, PRDX1, CLK4, FOXF1, PNISR, LSM3, MLF1, USP7, ASS1, ATP2B1, IL6, CDC25A, ACKR3, AKIRIN1, CCNL1, TSPYL5, EMC3, COL5A2, SEMA3C,
C1R, PLAUR, CXCL8, MLLT3, EMP3, ADM, ATP5IF1, TEX10, RASA1, CTNNB1, HES1, SEM1, RBM5, MED21, ZBTB38, CD52, UQCRH, PLA2G2A, RAD21, C1S, NCAM1, PTGS2, GOLGA8A, PBX3, SCD5,
BTG3, CXCL1, SLC11A2, OPHN1, LOXL2, SSR3, ZNF721, STOM, TNFAIP3, CXCL2, S100P, ELK3, PAK1, GREM1, TGFBI, FNDC3B, LSM7, ATF5, KLF6, LEPROT, PCDH9, CXCL3, SPAG1, CRY1, FHL1,
SFRP1, GADD45B, LCN2, IGF1R, FBN2, CXCL5, HIGD1A, SOD2, ERGIC3, ENC1, CYP1B1, BSG, TMA7, IL13RA2, ZNF226, NPTX2, ARPP19, CHPT1, TBC1D9, ITM2C, SAT1, MTF2, MXRA5, SRSF10, ACOT9,
PFN2, AKR1C1, GLIPR1, SUMO4, FILIP1L, TENT5C, CXADR, PLOD2, TPSB2, AEBP1, RAB7A, COL11A1, TMEM14B, EIF5A, SLC26A3, UBE2E1, STMN1, FOS, BTG1, EPHA4, SERPINB7, CCND2, MMP9, AREG, FTH1,
RUBCNL, TIPARP, MAP3K8, TNFRSF17, CILP, CD27, ID1, BCAP29, SERPINB2, CTSK, CCN1, CTSV, SDC2, ATP1B3, DPM3, ATF3, CDS1, ARAP2, COL4A6, GOLT1B, DERL1, ARL8B, CKS2, S100A9, CTDSP2,
HOXA5, DACH1, MAP1LC3B, SLC35F2, GPR37, MAP7D1, CELF2, SLC16A6, IL11, MCUB, TPSAB1, LAPTM4B, KCNN3, IL7R, RGS2, COL4A5, CCL20, ORM1, AKR1C2, POLR2K, UBR5, ISCA1, GDE1, PRMT1, ITGAE,
UBE2E3, NME1, UFM1, NPC2, FZD3, CGGBP1, PROM1, TMEM59, SERPINF1, GLUL, SEC61G, VAMP1, GPRC5A, MAP7, RSRC2, NBL1, GNG10, MMP3

Down-regulated or lower (242):
PTGER4, ALG6, POP4, KAZN, ATMIN, FOLR1, PSMB8, MT1X, MATN2, ACTA2, SPG11, ACOT7, CD9, USP13, HOXB7, TBC1D16, UBQLN2, LY75, CEACAM5, MAP2K5, AHNAK2, CANT1, NEDD9, ELP1, RRS1,
IL1R2, CARD10, PSMD4, COG2, TM4SF1, THYN1, LEPROTL1, ZNF185, SLC2A5, PAK6, MKKS, FZD2, HPGD, DDIT4, FLNA, CYP3A5, SERPINB3, TM4SF4, SULT1C2, NPY1R, BRCC3, NNMT, NR1H3, ALDH5A1, APEX1,
HBB, ACSL5, HSPA1A, BIK, CYFIP2, CSTA, HMGB3, POLR3B, MT2A, EGLN3, GSPT2, CALML3, BGN, RIN2, ADIRF, MSMB, FXYD3, CTNND1, PRKCA, TRIM27, TNFSF10, AOC1, C1QB, BNIP3, DEPP1,
CSTF2T, ASNS, NOL3, LHFPL6, SCGB2A2, DNAJB2, SRGN, ADO, PKP1, ATIC, CLDN10, TLE1, CSRP1, TSPAN8, MT1F, KDELR3, JADE2, PRPF4, IDH1, LDAH, CCT4, SH3YL1, TARP, DSP, CRIP1,
DENND1B, RBM38, PGM3, TRMT1L, TRIM22, BPHL, CRYBG1, CEBPA, CBS, ATP2A2, B4GAT1, IMPA2, CRISP3, MIA3, PLCB1, PMS1, PPP1R3C, TPD52L1, HSPA8, RPP40, CEACAM6, CADPS2, PDZK1, EGR2, OAT,
MAGED2, THEM6, ASF1A, PSMB9, RPS4Y1, CSK, CHMP7, CEP68, MSH2, MAT2A, SCGB1D2, CD74, ANXA1, VCAM1, NDC80, STEAP3, SERPINB4, MUC4, C7, HSPA6, KCNN2, PURA, GLCE, CST1, GMDS,
LGALS3, UBL4A, EHD3, TXNDC9, SUCLG1, TCEA2, IFI27, CBR1, LGALS3BP, TUBB2A, PFKP, LY6D, PDGFRA, PHKA2, DKK1, SLC3A1, NIT1, MSLN, IMP3, KRT15, KCNS3, UBE3B, GSTA1, CBR3, PKM,
AQP3, L1CAM, NHERF1, TNKS, MYC, NQO2, DNAJB1, DNAJC12, CAVIN3, CENPB, BEX3, CDC20, SIGIRR, ADD3, PITX1, MAGED1, HAL, RWDD2B, SLC1A1, DPYSL2, TBXA2R, FUT8, PTPRE, MT1HL1, RUNX3,
RTN2, APOD, LPCAT4, HSP90AA1, FMO2, ELMO3, KRT14, NR2F6, SLC24A3, MT1H, RNASET2, TENM1, CXCL12, TWF2, NSDHL, PLEKHF1, NMI, JAG1, PWP1, CCDC85B, SLC37A4, NFATC3, KRT13, NKG7, MSH6,
AGTR1, NES, ZBTB20, ANXA4, PCBP1, TACSTD2, TFPI, JRKL, ALAS1, SEH1L, POLG2, FTO, ELF5, PIP4K2B, CRNKL1, TRAK2, STARD7
